# MYO1E

Organism: Homo sapiens
Source: CM4AI KOLF21J CRISPRi Gene Perturbation Atlas, Harmonizome

Up-regulated genes (248):
A1CF, A3GALT2, ABCA4, ABHD10, ACO1, ACSM2A, ACTA1, ADAMTS6, ADAMTSL2, ADGRE3, ADRA2A, ADTRP, AGT, AJM1, ALDH3A1, ALOXE3, AMBP, AMDHD1, ANAPC5, ANKRD46, APOBEC1, AQP7, ASCC2, BMX, BRPF1,
C11orf16, C2CD4C, C5orf58, C6orf120, C7, C8orf48, CA5B, CA6, CAMK1G, CAMK2B, CASC3, CATSPER3, CCDC27, CD36, CD8B, CDH15, CEP290, CHMP4B, CIRSR, CIST1, CKM, CLEC2D, CLN3, CNTF, COL11A2,
COL18A1, COL19A1, COL7A1, COMMD9, CPEB3, CRYBA1, CRYGN, CTAG2, CTRC, CYB561D1, CYP2C19, CYP2J2, DCAF12L2, DDX23, DLK1, DNAI2, DNAJC12, EDN1, EGFL6, EIF2B5, EMC2, EOLA1, EPCIP, ESPNL, ETV2,
FADS6, FAM163A, FAM227A, FAM3D, FMO3, FNDC3A, FNDC9, FOSL2, FSTL1, GABRA4, GABRR1, GADL1, GAL, GARIN2, GATA3, GBP4, GCNT3, GDPD3, GLT1D1, GNGT2, GNPTG, GOLGA8R, GPAA1, GPR149, GRAPL,
GRHL3, GRIA3, GSDMA, GTF2A1L, HACD4, HDC, HES2, HPGD, HSD17B14, IHH, IHO1, IL22RA1, IMPG1, ITGA10, KCNS1, KCTD7, KLHL8, KLRG2, KPNA7, LAIR1, LAMP3, LGALS3, LIPH, LMNTD1, LMOD2,
LMTK2, LTBP2, LYNX1, MEOX2, MFAP2, MMP3, MOG, MPC1, MPP4, MRC1, MRPS30, MS4A13, MS4A6E, MT1M, MTNR1B, MUC13, MYH7B, MYO1G, MZB1, NBPF1, NCMAP, NDP, NDRG1, NELL1, NKPD1,
NLRP10, NOD2, NPFFR1, NT5DC4, NUAK1, OTP, P2RY13, PAX7, PCDHA6, PCDHAC2, PCDHGA2, PCDHGB1, PDE6G, PKD2L1, PKIA, PKLR, PLA2G2A, POMC, POPDC2, PP2D1, PPARG, PREX1, PRKACB, PRND, PRR15L,
PRSS21, PSG5, PTGER4, PTGR3, PTPN7, PVALEF, RAB41, RANBP3L, RBPMS, RDH5, RERGL, RGS4, RIMS2, RO60, RPA4, RPL3L, RSAD2, RTL5, RUMY3, SCG2, SCTR, SDR16C5, SEL1L3, SEPSECS, SGCB,
SGK2, SHC4, SLAMF1, SLC17A1, SLC2A9, SLC9A7, SMTNL1, SNX31, SPACDR, SPAG4, SPAG8, SPANXC, SPMAP1, SPMIP10, SPMIP2, SPPL2A, SQSTM1, ST6GALNAC1, STEAP4, STMN1, STMND1, STX11, SYT9, TEKT5, TICAM1,
TLR2, TMEM114, TMEM139, TMEM18, TMEM204, TMEM276-ZFTRAF1, TNFRSF13B, TNFRSF18, TNNI1, TOM1L1, TRIM15, TRIM7, TTC1, TTC21A, TTLL10, UGT8, USH1G, USP50, VCAM1, ZC3H12D, ZFTA, ZNF334, ZSWIM2
